Set: RFC1
Species: Homo sapiens
Database: Harmonizome dataset CM4AI KOLF21J CRISPRi Gene Perturbation Atlas
Description: replication factor C (activator 1) 1, 145kDa. This gene encodes the large subunit of replication factor C, a five subunit DNA polymerase accessory protein, which is a DNA-dependent ATPase required for eukaryotic DNA replication and repair. The large subunit acts as an activator of DNA polymerases, binds to the 3' end of primers, and promotes coordinated synthesis of both strands. It may also have a role in telomere stability. Alternatively spliced transcript variants encoding different isoforms have been noted for this gene. [provided by RefSeq, Mar 2011] (NCBI Entrez Gene Database, 5981)
Set type: gene perturbation
Association: gene-gene perturbation associations by differential expression of gene A following perturbation of gene B
Measurement: gene expression by RNA-seq

Increased expression (412):
SAMD10, ARFGAP2, NID2, ZNF672, STYK1, CHPF2, LRRC37A2, CDHR2, HHIP, CHDH, NIPSNAP3A, SUSD4, HPSE2, CASP9, ASB14, GEM, TIMM21, MED11, CCDC62, SLC23A1, RNF215, NANP, CHD1L, ECHDC2, SKA2,
CFAP77, TSPAN12, RUMY4, GRM5, ZNF19, ZMAT3, DYRK3, ATL1, IFNGR1, PIM3, GINS3, RUNDC3B, OSGIN1, NDRG2, SRL, PIGH, PIGO, ERN1, SLC25A42, SUV39H1, SBK2, CSRP1, SLC5A4, E4F1, QRICH2,
KIRREL2, NPR1, GTF2IRD2B, GLS2, SCG2, FOXL2, PI15, GRHL3, DYRK1B, BTN1A1, NOXO1, VDR, C1R, CDKN1A, S100A4, NUDT13, TFR2, PLP2, TTLL7, GCC1, MRO, PPP1R3G, ANKRD45, EPHB6, ITPRIPL1,
C2orf76, ETV2, SP8, PLA2G10, DPYSL4, C14orf39, KIAA2012, CCT8, NPY5R, EML6, XKR8, ZNF714, HNRNPA1L2, CCDC149, ZNF805, KCNMB3, VAMP4, FBXW9, TMEM74, RPUSD1, PTGER3, ADAMTSL3, RGL2, SERF1A, ARSA,
ANK1, DPCD, DPP7, ELOVL2, ELOVL1, PNLIPRP2, CLDN15, ZNF527, LAT, NTS, CWC25, CEACAM8, COMMD3, F5, SPATA20, DOK6, TMEM265, TMEM190, CATSPERB, TTC23L, ABCC10, TNFRSF11A, PLPP6, YJU2, CCNP,
CFAP299, H2AC4, H4C6, CFAP90, H4C11, H2BC8, SPMIP8, ODAD2, ECRG4, MINAR1, FAM241A, RUBCN, CCNQ, LTO1, RUBCNL, NOTCH2NLA, H2AC13, PLAAT2, ERV3-1-ZNF117, GPR3, CYP2F1, MAF, C3orf80, GAS6, TMEM238,
CXCL14, TEK, CDK3, EDAR, PCDHB15, CACNA1G, IMMP1L, SPDYE3, LBHD1, NARF, LYRM9, ACHE, PRB3, PTPRB, TLR3, SCIMP, FAH, RGS20, SPAG4, PLEK2, MMD2, HCFC1, CDKL1, GPSM3, MRC2,
GLIPR1L1, ZFP3, ZFP1, C1QL3, SEMA3D, C1QTNF6, C1QTNF4, PRR16, FAM186B, SPDYA, CLDN23, LEKR1, SLC51A, DOCK2, IL11, MAPK3, MAPK13, MAPK12, KANK3, CSAD, PLEKHN1, TMEM187, CEACAM19, NBPF9, MUC12,
SLC45A1, LRRK1, EIF3C, CRYBA1, GEMIN7, RERGL, ITGA9, CHRM5, RELN, VTCN1, ZSCAN1, PPEF2, SLITRK3, C8orf88, PCDHGA8, HS3ST1, RPS21, SCRN2, ZNF703, CALHM3, WFDC3, TIGD1, TIGD7, ZNF783, HDAC11,
S100Z, SYNE1, NAALADL1, ICAM3, ERICH6, TDRD10, KLHL27, APBA3, TMBIM1, TMCC2, FRZB, CCL28, SNX33, RSAD1, PSD, ZFPM2, FRAT1, DCAF4, TSLP, NCAM2, ITGAM, WNK4, HLA-F, ABLIM3, NAT2,
C19orf18, TSPAN15, LCA5L, ALG2, GLDN, NBPF26, GALNT9, JAM2, HLA-G, GLT8D2, MAFK, LHX6, C10orf88, PSMB8, PRSS22, FLT4, NABP1, LIF, SYT3, PLA2G6, PCSK2, RHOV, MAFF, PROSER3, POPDC3,
PRCD, INPP1, TGM2, IFFO1, CYP4X1, NNMT, ZNF514, ATP6V0D1, LRRC34, KCNH2, ZNF750, ANKRD7, REEP4, PYGO1, IP6K3, NMI, ANPEP, MYOZ1, TNMD, CALCOCO1, CKMT1B, NCR1, SCN1A, FCHSD1, PPP1R36,
DNAJB7, ATP8A2, TBPL1, ANKRD52, GTPBP10, PDGFD, MAPKAPK2, CDK17, MPST, NUP98, ETF1, ACER3, PDSS1, RMND5A, TTC19, CERK, DMAC2, RBM15B, MAPK1, NDUFB3, GALNT1, RPL34, ATP5F1B, DUS4L, ASIP,
EXOSC4, DBR1, SPINK8, GMPPB, LYRM7, SGCE, CKMT2, KCNC4, CLTCL1, HNRNPDL, L1CAM, RELT, GPC1, DYDC2, UNC13A, TBC1D17, EPHA6, LHFPL1, ELAVL2, ZC3H7B, ARID4B, RBMXL1, LGI4, FMN2, NSUN4,
CXCL5, MMP11, TPP1, ENTPD7, WHAMM, ESRRB, C15orf61, CDO1, HS3ST5, CLDN20, CFAP97, WDR6, TMEM39B, MT1F, CD163L1, PRR5L, RNASET2, SEMA3F, WDR33, SEC13, SLC19A1, MNAT1, MRTFA, STOX2, LLPH,
H2AC11, CEP55, SERHL2, AMFR, MXRA7, PANK3, SF3B6, TIMM17B, WIPF3, PYCR1, PLEKHM1, DBNDD1, ST14, GALNT4, HADH, SYS1, RTL4, RHOBTB1, ZNF496, KLHL18, MDN1, EXTL2, TRAPPC2L, TTF1, ZNF594,
DR1, DIS3L2, TYMS, GEMIN6, MCF2L2, STAU2, ZNF134, HMG20B, TMUB1, NOL10, TMEM42, MROH9

Decreased expression (270):
ZFX, CHID1, DNAJC9, ZNF322, POLR2D, B4GALT4, PTPRN2, MAGI3, JTB, HYAL2, DTD1, TMEM69, FUNDC2, ZNF506, ZNF426, HGS, LIAS, POLR2C, NUDT9, NT5DC3, CAD, PSMD3, PSEN1, PAK2, RBL2,
ZDHHC4, XRCC4, NOL4L, KLHDC3, MRPS5, SHROOM2, NETO2, MFSD11, PFKL, VOPP1, UBE2M, SMIM13, PARP2, STXBP4, MCRIP1, PELP1, ANGPT1, GRIN2A, ZNF219, U2AF1L4, BANP, PPP1R2, SETD5, CYC1, COBL,
SLC24A2, TENT4B, MRFAP1, SLC25A4, SLC25A24, CLTB, LMNA, PTPRZ1, DNAJC17, MEGF10, RWDD3, ERVK3-1, SLC35D2, GPAA1, CLIP1, HOMER1, ARMCX2, MEF2A, SRFBP1, SEPHS2, MYO9B, PDE10A, MCEE, PLEKHH1, ZDHHC6,
MAN1B1, NEU1, SPSB4, TRIM62, CEP97, UXT, HEATR3, GNPTG, GTPBP1, FBXL6, RAB23, CEPT1, SPAG17, H1-0, ANKRA2, TLNRD1, SLC31A1, FBXO46, BCL2L14, SECISBP2L, GRIA3, ZNF700, SH3BP4, MAN1A1, PLBD1,
RNLS, CNKSR1, POLD1, CDIP1, FAM228B, SLC35H1, GXYLT1, RHBDF2, ZBTB7A, SLC25A32, MLYCD, SH2D3A, TNRC6B, ANKHD1, HEMK2, FKBP9, SLC68A1, CNP, SPIDR, ZNF202, COLGALT1, RP2, OTULINL, ZBTB41, COQ8A,
GRK2, ZBTB6, HROB, PDE4A, YPEL1, HEATR4, DGLUCY, C9orf40, COMMD8, PKNOX2, SH2B2, IWS1, CREB3L1, RILP, TFE3, BRSK1, RTKN, NAGPA, BBS1, NIPA1, ARF4, DOT1L, NPIPB11, ADAMTS2, CINP,
ZNF433, INSIG2, ZZEF1, KHDRBS3, PLAUR, ZBTB25, FSIP1, SLC41A3, GPR137, ITPR1, DOLK, PGM2, ARL10, FNIP2, GOLT1A, C19orf12, CLP1, FEZF1, FBXO31, STAT6, ZSCAN2, ATXN1L, MTG2, SAE1, EIF3F,
SYTL2, GALNT12, GALNT14, CD83, FAM227A, HMCES, IPO4, MUS81, ZNF709, FAM219B, ZNF81, MAPK1IP1L, CEP112, RHBDL3, HLA-DOA, CRNKL1, NACC2, SEC61A2, RBAK, ZDHHC22, IKBKG, LHFPL3, C12orf60, ZNF789, TIGD5,
MAP3K10, TAC3, ERCC5, PHF7, LPCAT4, FN3K, SMIM7, ZNF354C, A1BG, PDE4DIP, TMEM143, GPRIN1, SLC43A2, FAXC, BRF1, PARP11, STRADA, SLC30A3, ZNF230, CYLD, TCAF1, DNASE2, SHPK, ECHDC3, ZNF551,
CTDP1, MACC1, C1orf35, MED9, GRM8, ACADS, SESN1, TXNDC16, GATM, EGLN2, EGLN3, SSH3, MRPL57, GPRC5B, MAVS, CXCL12, TMX3, POLR2F, RHOQ, FNIP1, UPF3B, XIAP, HAUS2, SH3GL3, RAC1,
KMT5B, CEP192, PARP8, AGPAT1, DPH6, CARMIL1, FAM13A, POLE3, ZMYND19, EDF1, TMEM51, CHM, TRIM24, CTNNA2, SAV1, E2F4, CRACR2B, OBI1, ASF1A, VANGL1
